# dirithromycin-1712

Organism: Homo sapiens
Source: Harmonizome dataset CMAP Signatures of Differentially Expressed Genes for Small Molecules
Set type: small molecule perturbation
Association: gene-small molecule associations by differential expression of gene following small molecule perturbation
Measurement: gene expression by microarray

Increased expression (95):
CACNA1A, LILRA4, DSPP, TRAPPC14, CPM, TNFAIP1, CXCL12, PLK3, BAZ1B, NIPAL2, CACFD1, BMP2K, HAB1, HAMP, GIPC1, ADRA2B, WFDC8, GIT1, ZMYND8, PADI1, TMCC2, FBRS, TMEM212, CLTA, NCR2,
PTN, CALB2, KIR2DL5A, PRODH2, BIRC7, DUSP26, SALL2, LIMS2, CHRNA2, TUT1, PRB3, MYL6, SCN5A, IGHA1, PTGES, MUC5AC, MMP25, ZFHX2, ALOXE3, CORT, PLCG1, CLCF1, L1TD1, SLC4A4, ADAM12,
COL18A1, RAB2A, MOSPD3, TRAPPC9, TYR, SCNN1A, CNTFR, NPEPL1, MXRA8, DLGAP4, CNTNAP1, KCNS1, EFR3B, RPL7, TLE4, FOXC1, CEND1, UBE2NL, SIGLEC7, SPDEF, RXRA, IQCC, HAND1, IL2RB, DNAH7,
FSCN1, PPP5C, CPNE7, LINC00312, ALDH1L1, KCNJ5, ATF6B, PAFAH1B3, CA12, COMT, TSPAN9, PRB1, PKP3, ACSBG2, MIIP, RAB11FIP3, CHN2, IHH, VGF, USP7

Decreased expression (99):
- AAAS (aladin WD repeat nucleoporin)
- ABT1 (activator of basal transcription 1)
- ANAPC15 (anaphase promoting complex subunit 15)
- AP1G2 (adaptor related protein complex 1 subunit gamma 2)
- ARL4A (ARF like GTPase 4A)
- ARRB2 (arrestin beta 2)
- ASTE1 (asteroid structure-specific endonuclease 1)
- AVEN (apoptosis and caspase activation inhibitor)
- BARD1 (BRCA1 associated RING domain 1)
- BCL7C (BAF chromatin remodeling complex subunit BCL7C)
- BLVRB (biliverdin reductase B)
- BYSL (bystin like)
- CACNA2D3 (calcium voltage-gated channel auxiliary subunit alpha2delta 3)
- CAPN15 (calpain 15)
- CCL20 (C-C motif chemokine ligand 20)
- CCNL2 (cyclin L2)
- CDCA8 (cell division cycle associated 8)
- CFL1 (cofilin 1)
- CLCN6 (Cl-/H+ antiporter 6)
- CLDN15 (claudin 15)
- COMMD9 (COMM domain containing 9)
- CORO7 (coronin 7)
- CRIP1 (cysteine rich protein 1)
- CSTF2 (cleavage stimulation factor subunit 2)
- DBF4B (DBF4B-CDC7 kinase regulatory subunit)
- DECR2 (2,4-dienoyl-CoA reductase 2)
- DHRS7B (dehydrogenase/reductase 7B)
- DYRK4 (dual specificity tyrosine phosphorylation regulated kinase 4)
- EMC9 (ER membrane protein complex subunit 9)
- ENDOG (endonuclease G)
- ENO2 (enolase 2)
- FZD2 (frizzled class receptor 2)
- GIT2 (GIT ArfGAP 2)
- GOLPH3L (golgi phosphoprotein 3 like)
- H2BC6 (H2B clustered histone 6)
- H2BC7 (H2B clustered histone 7)
- HMGB3P1 (high mobility group box 3 pseudogene 1)
- ITPA (inosine triphosphatase)
- KEAP1 (kelch like ECH associated protein 1)
- KLF13 (KLF transcription factor 13)
- KRABD4 (KRAB domain containing 4)
- LIG1 (DNA ligase 1)
- MAN2B1 (mannosidase alpha class 2B member 1)
- MNAT1 (MNAT1 component of CDK activating kinase)
- MPV17 (mitochondrial inner membrane protein MPV17)
- MRPL4 (mitochondrial ribosomal protein L4)
- MSRB1 (methionine sulfoxide reductase B1)
- MT1HL1 (metallothionein 1H like 1)
- MTG1 (mitochondrial ribosome associated GTPase 1)
- MYLIP (myosin regulatory light chain interacting protein)
- NADSYN1 (NAD synthetase 1)
- NFE2 (nuclear factor, erythroid 2)
- NSUN5P1 (NSUN5 pseudogene 1)
- NUP93 (nucleoporin 93)
- NVL (nuclear VCP like)
- OGDH (oxoglutarate dehydrogenase)
- OR7E156P (olfactory receptor family 7 subfamily E member 156 pseudogene)
- ORC1 (origin recognition complex subunit 1)
- OSGEPL1 (O-sialoglycoprotein endopeptidase like 1)
- PAGR1 (PAXIP1 associated glutamate rich protein 1)
- PAK1IP1 (PAK1 interacting protein 1)
- PAQR4 (progestin and adipoQ receptor family member 4)
- PCTP (phosphatidylcholine transfer protein)
- PDSS2 (decaprenyl diphosphate synthase subunit 2)
- PHKG2 (phosphorylase kinase catalytic subunit gamma 2)
- PIGN (phosphatidylinositol glycan anchor biosynthesis class N)
- PIN1 (peptidylprolyl cis/trans isomerase, NIMA-interacting 1)
- PIP5K1C (phosphatidylinositol-4-phosphate 5-kinase type 1 gamma)
- POLD4 (DNA polymerase delta 4, accessory subunit)
- PSKH1 (protein serine kinase H1)
- PTPRCAP (protein tyrosine phosphatase receptor type C associated protein)
- RAB4B (RAB4B, member RAS oncogene family)
- RABEPK (Rab9 effector protein with kelch motifs)
- RBM10 (RNA binding motif protein 10)
- RBM14 (RNA binding motif protein 14)
- RHOH (ras homolog family member H)
- RNF144A (ring finger protein 144A)
- RNF167 (ring finger protein 167)
- RWDD2B (RWD domain containing 2B)
- SAC3D1 (SAC3 domain containing 1)
- SLC25A28 (solute carrier family 25 member 28)
- SLC9A8 (solute carrier family 9 member A8)
- SMG9 (SMG9 nonsense mediated mRNA decay factor)
- SNX6 (sorting nexin 6)
- STRA13
- TAF12 (TATA-box binding protein associated factor 12)
- TARS2 (threonyl-tRNA synthetase 2, mitochondrial)
- TEX264 (testis expressed 264, ER-phagy receptor)
- TGFBRAP1 (transforming growth factor beta receptor associated protein 1)
- TLE5 (TLE family member 5, transcriptional modulator)
- TRIM28 (tripartite motif containing 28)
- TST (thiosulfate sulfurtransferase)
- TTPAL (alpha tocopherol transfer protein like)
- UBE2M (ubiquitin conjugating enzyme E2 M)
- VKORC1 (vitamin K epoxide reductase complex subunit 1)
- VPS28 (VPS28 subunit of ESCRT-I)
- VPS52 (VPS52 subunit of GARP complex)
- WDR6 (WD repeat domain 6)
- ZBTB48 (zinc finger and BTB domain containing 48)
